CDK16 knockdown 96h HA1E
Homo sapiens, Enrichr library L1000 Kinase and GPCR Perturbations

Set type: genes differentially expressed after knockdown, knockout, mutation or overexpression of the named gene
Resource: https://clue.io/

Up-regulated or higher (300):
GFRA4, CCDC33, FOXN1, ZNF480, CASR, DCUN1D2, FDXR, MYO15A, KIR2DL4, CDC40, NR6A1, PTPN1, OBP2A, RNF40, ZNF324, TTTY2, POU4F3, ACO2, KRTAP2-4, KIF3B, CFDP1, GTPBP1, MZF1, CEBPB, R3HDM1,
KRT19P2, FEN1, GRIP2, CAPN2, CEP76, DENND3, TRIM26, CETN1, RAB17, FADS3, SLC7A2, RBM15B, BAIAP2L2, H3-4, PAX4, SEMA4F, NUDT3, GEMIN7, DRD5, FCGR1A, SCAI, TAS2R1, SCPEP1, TIAM2, CDH8,
FGFR4, BICRA, SMAD5, OR12D3, C2CD3, DDN, TNNI3K, IL13RA1, CARF, IKBKB, PLCG2, FMR1, KIR2DS4, RBM10, TUB, PCDHA5, LEP, ASCL3, ACKR5, CCDC87, SH2B3, KCNK13, SARDH, DOCK5, ZNF771,
FSCN2, UBA6, ATG10, KATNB1, OR12D2, TTLL5, RAD54B, KIR2DL5A, HMGXB3, NEUROD6, SF3B4, SEMA4A, RGS6, MAPRE3, CLEC4E, SLC4A5, KIR2DL2, SLC8A1, SLC26A6, NEUROG3, MRPL41, TAPBP, TRAPPC9, CHRND, MMP15,
SSX7, APOA1, OR3A2, STATH, MS4A5, TRAF3IP2, KATNIP, SCN10A, FOXH1, MGC2889, RNF185, PMFBP1, ARHGAP32, SIGLEC8, FRMD4A, XCR1, ZNF395, PSG2, IRF4, THRB, TMED10, TMEM74B, CPLANE2, MAPK4, RAX,
SLC30A3, CLN6, PDE1C, FOXD3, LCN1, SLC33A1, DLGAP4, DHDDS, CTNNA3, FSCN3, DHCR7, CEACAM3, SIVA1, IL22, DNAH2, GUK1, CAPN10, TDRD1, DDO, KRR1, MAP3K19, SP4, RPL30, CCNP, PCDHA2,
MIR600HG, GPSM3, OR1D2, ZNF354A, USP29, HTR1F, TRADD, CD22, CEP290, RNF19B, CHRM3, PKDREJ, NCR1, TRPV5, POM121, BAG3, ELL, PTGFR, TRPC2, RIMS2, DENND6B, STAR, IL1A, CCDC198, SUPT6H,
GHSR, KCNA10, TAS2R16, TFIP11, ADAMTS6, SRCAP, INSL6, TEX13A, OR10H3, FGF22, FLJ20712, KIF25, MAGEF1, CPLANE1, TLL1, RPL13, BTNL3, SP140L, RALYL, ANKRD6, UBQLN4, ESR2, CRACDL, OR5I1, LOC100131510,
KRT38, HPS6, MAS1, CABP5, ERC2-IT1, SPINT2, CINP, HERC3, ZFC3H1, CD247, EXD3, SYT12, RPS3A, OSBP, PSMD11, ACVR1B, TYMP, HTR5A, POU2F1, CD52, GPX5, NBR2, COL4A4, TSHR, N4BP1,
GAPDH, CD101, LRRC23, CDH16, INVS, POLDIP3, C1QL1, ASIC2, MAP3K20, BCL2L10, PPFIA2, ZNF778, PGS1, GRIN2C, CTIF, ZSCAN32, CAMTA2, ATAT1, FEZ2, SH2D3C, GCM1, TP53I11, DCHS2, DGCR6L, NFRKB,
ATP6V1F, POLR3F, CMKLR2, POU4F2, XRCC1, PDPK1, CAMK1G, ZBTB22, SYT17, FGF16, CRYBG2, KCNMA1, NUDT7, FOXJ1, DRICH1, LIMK1, IGHG1, TRIL, MRM3, ZFAND3, AVPR1A, MTCL2, EMX1, ENGASE, TEX28,
POU3F1, NSUN7, NUP155, APOBEC3G, PTEN, GNB5, CCKAR, MATN1, IRS4, ZNF391, NPHP4, LCAT, GPR157, SLC7A4, A4GNT, HHLA1, AAK1, PLEK, RXFP3, IFNB1, LSR, PSG7, SYT13, NOX3, RFX2

Down-regulated or lower (300):
WDR11 UBE3B CRTAM KRT9 CDC25A EEF1AKMT2 DAPK3 MYO9A MAT2A PCNP STAMBPL1 ALKBH4 DNAJC22 CEP135 TLR3 SCAND2P NIPSNAP1 CELSR3 CCR10 H3C7 HSD17B3 NDUFB7 MED27 ADAM20 SOS2
SAYSD1 VPS4A SLC12A8 SLC61A1 FBXO3 RASA3 DUT CAMKMT C11orf58 CCS SEPTIN2 ELP6 CDH3 RNH1 LRCH3 AVIL CRCP DDX31 NIN NKTR USP5 POLR1HASP WIPI2 AP4S1 PPARG
CAPZB OGG1 CMTR1 ATF7IP UBE4A TMEM222 GPD2 RBBP9 ZMYM4 PAXIP1 SFRP4 CLDN16 RASIP1 VBP1 CKAP4 CLTA EDEM3 NUP88 LHX5 TPM1 SETD2 ELAVL2 PCDHB13 KRT3 ZWINT
COX6A2 PRKACG FUT5 NXPH3 GGA2 SSB AASDHPPT H1-1 EMID1 CDKN2A MAP3K12 MAGED1 NHEJ1 MCF2L2 FGF18 ZNF24 RPL23AP53 PGAM2 LINC00312 GCLM ZNF142 RMND5B SPIN1 HIVEP1 STX12
HABP4 IHH THTPA CBLN1 ATG16L1 CDYL CDK13 SLC9A7 TEDAR CDC20 ASB1 DSG1 PIAS3 GAR1 ICE2 ROCK2 NIPBL ASNSD1 DICER1 TCF7L1 MED31 PCF11 ABL1 CHST10 PINK1
TTLL3 EGF PMS1 ACHE RUSF1 ZMAT4 EWSR1 FNDC3A ACTR1B AP4E1 RTN4 DDX17 MIA2 KAT2B AHCYL1 FERRY3 OMD NEDD9 ARHGEF12 PREB NRF1 MTHFR PPP2R1A CEMIP DDAH2
TMPRSS2 LCE2B RGS14 HRAS BRCC3 LSS RAB27A ATF7 TPM2 ITPA GOLGA8A ZNF484 PMEPA1 VASH2 ATG101 TMEM115 CT55 DCXR LOC441601 TOP1 VRK2 PIGN LOC100129648 ADAM17 KDM4D
FHL5 PIM2 CASKIN2 LRRN2 ADAMTSL3 TRAPPC4 DHCR24 ISLR PTGES2 MXRA5 DCTN5 DNM2 POLG WRN MLLT10 CKAP5 RECQL4 SUPT7L HMGB1 CCDC134 ZC3H15 CELA2A CDR2L PSMD4 PTCD3
OR1F2P APPBP2 SEMA4G GNG10 SLC43A1 DNM1 DGUOK NOL10 TPI1 LFNG LINC00328 MMRN1 EIF4G2 MTRF1 ORC2 RABIF FXN PIGO ZNF528 TUBB3 PDE3A KLK6 TMPO IL21R GTF2A2
WDR4 THY1 SLC67A2 DOLPP1 CCN1 FIRRM NPAS3 CCDC144A RARS2 CDK2AP1 MEAF6 GABARAPL3 HERC4 SMIM14 TBC1D22B PSD4 REM1 ANKMY1 SMAD9 MTMR8 GLUD2 FSTL1 ANKRD26 ASAP3 SNX29P2
RHBDD3 MYH13 RPAIN BHLHE41 TIMM23 CAMTA1 CRYGC FIS1 NXN FOXM1 NME1 PRKN ARHGAP1 FAM149B1 ZNF506 MPC2 ATP6V0D1 POLR2L ACAP1 MTOR NTM PHACTR4 CAND2 ADRA2A IL36RN
TIMM10B CPLX2 MINAR1 HMGCR YTHDC2 NUBPL MYO1B BCS1L LIN7C DCAF8 SPG21 APBB1IP NCOR2 CANX KPTN MRPL44 LOC646934 BARX2 IST1 SEL1L NAA38 MTNR1B CENPO TM2D1 ARFIP2
